# Populations Adult Undifferentiated Spermatogonia GSE107124 1

Organism: Mus musculus
Source: Enrichr library RNAseq Automatic GEO Signatures Mouse
Set type: genes differentially expressed between conditions of a GEO RNA-seq study

Up-regulated or higher (250):
2900026A02Rik, Abca1, Abca5, Abr, Acap2, Ace, Acss1, Adgrl2, Aldh1a3, Ank, Appl2, Arhgap26, Arhgap31, Arhgef12, Arhgef6, Asb7, Ascc3, Atad2, Atf7ip2, Atn1, Atp11b, Atp13a3, Atxn1, Bace1, Barhl2,
Barx1, BC022960, Bhlhe41, Birc6, Bltp1, C2cd3, C2cd5, Cacna1e, Ccnd2, Cd109, Cd164, Cdh3, Cdr2l, Cenpa, Cfap300, Cfap54, Chd4, Chn2, Cltc, Cnep1r1, Cnot6, Cnot6l, Cnr1, Col18a1, Col5a1,
Copg2, Cplane1, Ctbp2, Cubn, Cyb5r4, Cyp2u1, Cyria, Dact1, Dalrd3, Dennd5b, Dgkk, Dmrt3, Dnajc10, Drosha, Dtx3, Dusp6, Dync2h1, Efcab6, Efhb, Egr2, Eif5a2, Elmo1, Eomes, Hlf, Epg5,
Epha2, Erbb3, Etv5, Farp1, Fat1, Fbxl17, Fgd4, Fgd6, Fmn1, Fmnl1, Fnbp1l, Fnip1, Foxc2, Frem1, Fryl, Fst, Fyn, G2e3, Gfra1, Gm12573, Gm13722, Gm17131, Gm17132, GM21750, GM21897,
Gm37515, Gm37601, Gm42669, Gm42715, Gm42785, Gm42927, Gm45038, Gm45105, Gpsm3, Hectd1, Helz, Hipk1, Hivep2, Hs3st3b1, Htt, Ifih1, Ifngr1, Igfbp5, Insr, Ints6l, Itga1, Itgav, Itpr3, Jak1, Kat6a,
Kcnc2, Kcnj15, Kmt2a, Kmt2c, Kpna1, Lemd3, Lhx1, Lhx2, Lifr, Lrp1, Luc7l2, Lyst, Mapk11, Mapk12, Mapk9, Mbd5, Mcam, Med13, Med13l, Med14, Mpzl2, Mrc1, Mt1, Mtus1, Mvb12b,
Nav2, Nbeal1, Nckap5, Nefm, Nf1, Nfatc2, Nid1, Nid2, Nlrp4f, Notch1, Nrxn2, Ocln, Optn, Parm1, Pcbp2, Pced1b, Pdx1, Pdzd2, Phf2, Pitpnc1, Plb1, Plekhb2, Plvap, Plxdc2, Plxnb2,
Ppfibp2, Ptbp3, Ptch2, Ptpn13, Racgap1, Ralgapa2, Ralgps1, Rap1gds1, Rasgrp2, Resf1, Rest, Ret, Rigi, Rimklb, Ripor1, Rspo2, Scarb2, Scmh1, Sema4d, Sez6, Sft2d2, Sgpp2, Shisa6, Slc12a5, Slc23a2,
Slc38a6, Slc66a2, Smarca2, Smoc2, Sobp, Spon1, Spred1, Spred2, Spry2, Spry4, Sptbn1, Sptbn2, Ssbp2, Steep1, Syt6, T, Tcf7l1, Tcl1, Tex2, Tfap2a, Tiam1, Tjp1, Tmc8, Tmem132c, Tnks,
Tnrc6c, Tox3, Tpd52, Traf5, Trio, Tspoap1, Usf3, Usp34, Usp9y, Vamp3, Virma, Vps13d, Vsig10, Wdfy3, Zbed6, Zbtb37, Zc3h4, Zc3hav1l, Zdhhc14, Zfhx3, Zfp36l2, Zfp449, Zfp532, Zfp618, Zmiz1

Down-regulated or lower (250):
9130401M01Rik, Abcd2, Abcf1, Acvr1, Adcy10, Adgrl4, Adissp, Agpat5, AI661453, Aifm1, Akap8, Akr1b1, Aldh1a1, Aldoa, Alox12b, Amotl1, Anp32b, Anp32e, Arf3, Arhgef3, Armcx4, Atosa, Atp5f1a, Atp5f1b, Atp5f1c,
Atp5f1d, Bag1, Bend3, Bex4, Brdt, Cacnb3, Casc3, Cbx2, Cbx3, Ccng1, Cct4, Cct5, Cct7, Cd276, Cd320, Cd55, Cdk6, Cers6, Cfdp1, Chchd2, Cmklr1, Cnppd1, Col1a1, Cthrc1, Dbn1,
Ddah1, Ddx10, Ddx27, Ddx41, Dek, Dhcr24, Diras1, Dkk3, Dnaja1, Dnaja2, Dnajc2, Dnmt3a, Ebna1bp2, Ece1, Edf1, Eef1d, Eef1g, Eef2, Eef2k, Eeig1, Ehmt2, Eif1a, Eif3d, Eif3g, Eif3i,
Eif4ebp1, Eif5a, Enc1, Epb41l4a, Erap1, Esr1, Esx1, Fasn, Fbxo40, Fbxo41, Fdps, Get3, Gm10123, Gm15387, Gm15459, Gm15500, Gm15542, Gm41, Gm7666, Gnb4, Got2, Grb10, Gtf2f1, Gtf3c6, H3f3a,
Havcr1, Hnrnpa1, Hnrnpa2b1, Hnrnpab, Hsp90ab1, Hsp90b1, Hspa1a, Hspa4, Hspa5, Hspg2, Igsf8, Itm2b, Kctd10, Klhl21, Ldlrad3, Lgals2, Lhfpl2, Lhx8, Lin28a, Lonrf3, Lrrc8a, Lsg1, Mageb16, Mageb4, Map1lc3b,
Mdh2, Mlec, Mobp, Morc1, Mov10l1, Mrpl21, Mrpl4, Mtch1, Mycl, Mycn, Nab2, Nagpa, Nanos3, Ndrg4, Ndufb9, Ndufs8, Nes, Neurog3, Nhp2, Nkain1, Nol7, Nop9, Npm1, Nxf2, Oasl2,
Ogt, Pa2g4, Pabpc4, Palm, Pdcd11, Peg10, Pfdn5, Pfdn6, Pfkfb3, Phaf1, Plekha6, Pnma5, Polr3e, Ppp2r5d, Prkar1a, Psat1, Psmb10, Psmd7, Psme2, Ptch1, Pxt1, R3hcc1, Rack1, Ran, Rangrf,
Rarg, Rbck1, Rgma, Rin2, Rnf114, Rnf19b, Rpl10, Rpl10a, Rpl11, Rpl13, Rpl17, Rpl18, Rpl18a, Rpl19, Rpl21, Rpl22, Rpl23a, Rpl31, Rpl32, Rpl37, Rpl6, Rpl7a, Rpl9, Rplp0, Rps10,
Rps23, Rps23-ps1, Rps25, Rps5, Rps6-ps4, Rpsa-ps10, Rras, Rrp7a, Safb, Sall1, Scn5a, Sdc4, Serbp1, Shcbp1l, Shtn1, Six1, Slc44a2, Slc6a6, Snx33, Sohlh1, Spns2, Stau1, Stox2, Strap, Stx6,
Sun2, Taf7l, Tbcb, Tcf25, Tcp1, Tdrd1, Tet3, Tmem63c, Tmprss5, Tpbg, Uap1l1, Ube2k, Ube2r2, Ubxn1, Upp1, Vcp, Wdr43, Wdr74, Ybx1, Yeats4, Zcwpw1, Zfp516, Zfp622, Zrsr2, Zswim5

Study: GSE107124
